Gene set: Functions Rlim Reproduction Male GSE114593 1
Species: Mus musculus
Database: Enrichr library RNAseq Automatic GEO Signatures Mouse
Study: GSE114593
Set type: genes differentially expressed between conditions of a GEO RNA-seq study

Up-regulated or higher (250):
Gm2897, Gm10241, Tedc1, Schip1, 1700128F08Rik, Tpcn2, Cacng5, Alkbh4, Gm16867, Zfp862-ps, Gm10251, S100a11, Klk1b5, Vegfd, Cibar2, Gm14595, Prl8a1, Gm20924, Araf, Or12j5, Celf6, Mid1, Trbc2, Tnc, Zbed6,
Pramel3e, Gm6482, Dhx33, Tmed6, Gm8159, Slc39a14, Derl3, Pcdh1, Ccdc28b, Ebf2, Adamts17, Mef2b, Hs3st4, E030037K01Rik, Zfp692, Creb5, Gm29258, Emc8, Rcc1l, Pcdhga10, Prss47, C6, Ptrh1, H2al1a, Adh7,
Klk1, Col1a2, Clcn6, Gm6305, Gm7694, CAAA01093181.2, H2al1k, Irf4, Unc79, Lrrc10b, Gm9887, Gm10375, Agrn, Shf, Mrpl28, Zc3h11a, Cfap73, Vldlr, Fmnl1, Col3a1, Trpm3, Slc30a6, Gm13233, Chmp4c, H3f5,
Zfp998, Gm12397, Ccr7, Grin3b, Myd88, Chrna2, Gm3512, Gm5798, Abcc3, Csnk1e, Fcna, Btbd35f24, Cpn1, Mgst2, Mgat3, Cygb, Serinc2, Defb45, Fbxo27, Asb4, Gm8246, Acvrl1, Dsg2, Sgsm1, Smyd1,
Pip4p2, Itga7, B3gat3, Atxn7l3, Ampd3, Kcnb1, Gm8127, Adh5, C130074G19Rik, Pnma2, Gm14326, Bloc1s4, Atpaf1, Dcbld1, Kcnn3, H2ac13, Slc27a3, Myo1c, Dnase1l3, Man1c1, Prdm10, Slc5a9, Prkcz, Pin4, Ercc6l,
Mpped1, Col1a1, Zcchc18, Sirpb1c, Ranbp10, Tigd5, Kif5a, Las1l, Gtf2h3, Ppp1r2-ps2, Jmjd4, Jak3, Tm7sf2, Galm, Gm7945, Txnip, Speer4b, Kcnk2, Dmtn, Gm14303, Btbd35f16, Gm9, Sgca, Nhsl2, Gm37389,
Fblim1, Adnp, Tbcc, Ippk, Clip2, Pmf1, Cipc, Gm3095, Gm16232, Slc52a3, Lamtor3l, Wdr45, Speer4a1, AA415398, 1810065E05Rik, AU018091, Dnmt3l, Myo15b, Rnf138rt1, Ocln, Hook2, Ackr4, Stab1, Cited2, Alpl,
Snapc2, Mest, Nmur1, Skic3, Pgk1-rs7, Hey1, Rhobtb2, Gm16527, Pla2g10, Rapsn, Pheta1, Steap3, Lgals3bp, Cdkn2b, Ajuba, Rtl8a, Tmem184b, Atp5mc1, Bmp7, Gm4459, Ptpru, Spry4, Tle2, Calml3, Ttyh1,
Dusp4, Maml3, Gm8094, Vegfa, Aopep, Fam221a, Fbn1, Lmo7, 5031410I06Rik, Ttc22, Kcnj9, Gm19963, Hspa12b, Klk1b26, Ust, Wiz, Cldn34b3, Wfdc1, Cacfd1, Chadl, Slc14a2, Gm21560, Gm3002, Gm45015, Bdh1,
AK157302, Pycr2, Gm14590, E330034G19Rik, Upk3bl, Lrrc73, Klk1b3, Angptl2, Timm10, C1qbp, Dand5, Ablim1, Clec4g, Slc2a1, Pcsk1, Unc5a, Pcdh12, Spdye4a, Arhgef37, Il11, Tomm40, Gsdmcl1, Camk2b, Rgs19, Kcnk13

Down-regulated or lower (250):
Tenm1 Tmem200a FUT10 Aldh1a3 Gm21943 Cd22 Ccnb2-ps Nrxn1 Rlim Ttc38 Zfp936 Gm20738 Gm21787 Cd59b Gm136 Pla2g4a Gm12057 BC002163 Dio2 Gm6541 Pdgfc Prrx1 Srrd Mtrnr2l7 Col11a1
H2bc26 3110001I22RIK Cstb Pik3cg Cyp2u1 Star 5730507C01Rik Rsl1 Nin H1f3 Tceal1 Gm14749 Vmn1r43 Vmn2r55 Ccnb3 Hdac1-ps Arhgap18 4930522L14Rik Ryk Rbm34 Zfp959 Snx18 Aldh1b1 GM10800 Arsk
Osgepl1 Hfm1 Sp4 Gm20946 Dnajb7 Snx6 Edem1 Ndufa12-ps Dipk1a Gm21769 Nlrp5-ps Kcnj2 Gm6206 Zfp82 Zbed6 Kdm6a Gm10052 Nnmt S100a10 Gm13140 Pon3 Fras1 Proser1 Tstd3 Gm21092
Lrr1 Gm13337 C77370 Hba-a2 Gm20518 Ppp1r2-ps1 Pex5l Gm14305 Sparcl1 Mrps34 Insrr Gvin4 Eif4a-ps4 Zfp449 Plek GM29289 Epb41l4a Marchf1 Tfpi Gm14165 Wdhd1 Cdc20b Chst10 Rps2-ps6 Galnt12
Rassf3 Slc60a1 Zeb1 Rpap3 Apoc1 Ctss Amd1 2610524H06Rik Ccdc152 E130308A19Rik Gm14176 Gm14325 1700012A03Rik Cavin4 Nrcam Exosc2 Eaf2 Cd37 Gm20795 Cd36 Rbm43 Pcdha12 Gm8011 Bhlhe41 Gm5898
Ntan1 Stxbp5l Zfp951 Plekhh2 Phldb2 BC028528 Pcdhga6 Txndc2 Decr2 Cd200 4921511C20Rik Gm13169 Nudt13 Srl Cd274 Atg4a Gm17081 Tcaf1 Nr4a3 Gm5073 Dbpht2 Gm21149 4930470P17Rik Wdfy4 Slc15a1
Scaper Gm8355 Ott Nmrk1 Tmprss11g Zfp111 Gm8674 Gm14983 Thtpa Mtrr Gm15387 Irf9 Chst2 Birc3 Zfp267 Fundc2b Rnf128 4933436I01Rik Gm12378 Tbx18 Tmem62 Ces1a Gcdh Gk5 Ppp1r2-ps7
Snx16 Dsel Gm14173 Gadl1 Gm4916 Gm12751 H4c9 Smpd1 G530012D18Rik Tbc1d30 Cyp20a1 Spata31f1d Gm8116 Gm29866 Gpc6 Serpina3n Gm5403 Angptl1 H2bc8 Gm21094 BC048507 Tigar Irgm1 Wnt5b Coxfa4
Iqschfp Slc7a6os Plin5 Mei4 Usp26 Setd4 Mtcp1 Tnfaip8 Snx12 Gm7331 Hexb Gm28102 Rbm31y RP24-152F23.1 Vamp7 Gm20772 Snapc1 Hal Gm44126 Usp17la GM10801 Spata31e5 Lratd2 Hsd17b10 Gm17655
Zfp286 A1cf Armcx2 Zfp640 Amy1 Gm9625 Itgam Gm28211 Pcdh17 Hsd3b6 Gm20637 Rarres1 Cdh10 Sult1e1 Zfp748 Ndufa8 Nudt15 Bbox1 Hmgb1-rs17 Telo2 Cdkn1a Aff2 Hbb-bs AU041133 Defb33
